# Ethambutol-998 mg/kg in CMC-Rat-Kidney-1d

Organism: Rattus norvegicus
Source: Enrichr library DrugMatrix
Set type: genes differentially expressed in rat or human cells and tissues after a compound
Resource: https://ntp.niehs.nih.gov/drugmatrix/

Up-regulated or higher (297):
Fuca1 Abhd14a Cyp2e1 Emc10 Pabir1 Ptpn21 Calml4 Clk4 Mrps31 Rpl35a Rtcb Tacr1 Pgap6 Serpini2 RGD1564906 Mdh2 C7h8orf82 Popdc2 Slc15a1 Cul3 Glod5 Tbca Ftcd Rab5if Phpt1
Dnpep Cstb Rpl6 Mrps33 Zfand6 Mccc1 Dram2 Cltrn Ankrd13c Eef1b2 Ppcs Gpx8 Pecr Ndufs6 Dnajc15 Cct2 Dnajc8 Itm2c Pnpla2 Khk Ubl3 Mtx2 Nlrp6 Psma5 Psmb4
Haao Stn1 Grpel1 S100a16 Gclc Nap1l4 Ppfia4 Hao2 Atp5mc1 Rbp1 Kifc1 Slc25a4 Prodh1 UGT1A6 Uqcrc2 Urod Slco1a8 Timm13 Ppp4r3a Gpx3 Hmgb1 Atp5mc3 Selenoh Bud31 Mgst1
Lamtor2 Rps3a Tmem116 Pcca Tnfsf13 Atp5f1c Slc25a30 Mphosph8 Sptlc1 Spp1 Park7 Cops4 Klc4 Dcn Echdc2 Rps11 Eif5 Prodh2 Lage3 Acadvl Rps17 Adora3 Asrgl1 Tmem204 Smagp
Ccl6 Fibp Skic8 Krcc1 Cox14 Cox7b Pc Cryz Babam2 Pacsin2 Kcna2 Vdac3 Alkbh3 Manba Gbe1 Asic3 Laptm4b Ephx2 Pyroxd2 Ppp1cb Bag3 Fbxo9 Mrps25 Katnbl1 Htra1
Zc3h15-ps3 Fmc1 Mrps35 Tmem11 Slco2b1 Acadl Ndufs2 Fxyd2 Ugdh Rps20 Fth1 Cmbl Mrpl41 Tbce Acsm2 Sparcl1 Gask1b Use1 Uba2 Tmem14c Mrps5 Mif Pbld1 Hspa8 Slc22a1
Ctsh Mrps11 Ndufb11 Msrb1 Rbbp7 Prkra Ccz1 Ndufb8 Cdk11bl1 Minpp1 C1galt1c1 Arl6ip5 Bbs2 Xpo1 Washc3 LOC103690178 Timm10 Txn1 L3hypdh Selenof Ndufa10l1 Hdip1 Smim7 Inhbe Acaa2
C5h1orf210 Mmp2 Mrps23 Ggh Grhpr Ghdc Nlgn2 Gstt3 Erlin1 Iah1 Abcc4 B3galnt1 Pck1 Decr1 Rfk Rps19 Ctsf Nfib Lrrc42 Memo1 Brk1 Uqcrh Abhd8 Mrpl28 Son
Rpl32 Hrg Vps25 Fbxw5 G6pc1 Rpl13a Acat1 Lyplal1 Cops2 Pcolce Yipf1 LOC690109 As3mt Eci3 Mrpl9 Kmo Mrpl15 Perp Ciao2b Tff3 Ciao2a Gstp1 Sephs2 Ankmy2 Sertad1
Lactb2 Fgf9 Cnppd1 Glrx3 Inmt Nfe2l2 Tmem147 Tgoln2 Tceal8 Sars1 C18h18orf32 Tln2 Tspan12 Smad5 Mrps7 Tmem252 Adtrp Mpc1 Akr7a3 Scoc Rpp14 Plpp2 Ptcd3 Rps8 Atp1b1
Pts Mrps28 Bkgd Gnmt Gsta3 Rhoc Esd Krt7 Pxmp2 Sorbs1 Uqcc2 Mrpl16 Abcb6 Pxmp4 Cisd3 Nsmaf Cpt1a Shmt2 Glyatl2 Hadh Cdhr5 Nme2 Hpgd Vps51 Eif3g
Parp16 Cops6 Auh Ibsp Lhpp Dcxr Ddx50 Elovl1 Ran Cpt1b Col6a3 Dusp11 Cfap20 Chchd3 Nat8f3 Fbxo22 Kdm5b Pgcka1 Afg3l2 Anpep Plpbp Kgd4

Down-regulated or lower (303):
Aadat Abcb10 Abhd14b Acsl3 Acsl4 Acta2 Agxt2 Ahcy Ak2 Ak3 Akr1a1 Akr1b1 Amfr Anapc5 Ap2m1 Apoe Apoo Araf Arf4 Arf5 Arl2bp Armc10 Atp1b3 Atp5f1d Atp5pb
Atp6ap2 Atp6v1a Bckdk Brd2 Bri3 Bsg Bzw1 Ca2 Calb1 Calm3 Camk2n1 Canx Ccdc12 Ccdc47 Ccn2 Ccni Cd48 Cd63 Cd74 Cfl1 Chmp5 Ciapin1 Cisd1 Cnpy3 Coa5
Comt Copa Copb2 Cops9 Copz1 Cotl1 Cox5a Crtap Cryab Csrp1 Ctdsp1 Ctsl Cuta Cxcl12 Cxxc5 Cyb5a Cycs Cyp51 Dao Ddc Ddit4l Ddx27 Defb1 Degs1 Dek
Depp1 Dlat Dohh Dpp4 Dpp7 Dstn Dusp3 Dusp7 Dynll1 Echdc1 Echs1 Eef1g Eef2 Egf Eif2s1 Eif4g2 Epcam Erp29 Ethe1 Faap24 Fbp1 Fbxw11 Fh Flna Fndc3b
Folr1 Fos Furin G0s2 Gabarap Gadd45a Gadd45gip1 Galnt11 Gatm Glmp Glul Gnb1 Gss Gsta2 Guk1 Herpud1 Hipk1 Hmga2 Hmgn1 Hnmt Hnrnpf Hnrnpk Hsbp1 Hsd11b2 Hspa5
Hspe1 Id3 Ifrd1 Igfbp5 Igsf11 Ip6k1 Isoc2b Isyna1 Ivns1abp Jade1 Jun Kdelr1 Kiaa1191 Klf15 Klk1b3 Kmt2b Kmt5a Lamtor1 Ldha LOC100910973 LOC120102456 Lrp2 Lrpap1 Lypla2 Lyz2
Mag Manf Map2k1 Mgp Micos10 Mogs Mpnd Mrfap1 Mrps18a Mrps24 Msmo1 Myh9 Napa Ndrg1 Ndufaf8 Ndufb10 Ndufb5 Ndufs7 Ndufv2 Ninj1 Nipsnap1 Nit1 Nme1 Npm1 Nrep
Nudt4 Odc1 Osgin1 Oxa1l Pah Pawr Pcbp1 Pccb Pdia3 Pdzk1ip1 Pfdn5 Pgam1 Pgk1 Pgrmc1 Pitpnm1 Plac8 Plcg1 Plekhb2 Pllp Pole4 Ppp1cc Ppp1r18 Ppp2ca Ppp2r1b Prlr
Prph Psma1 Psma4 Psmb3 PTHR1 Puf60 Rab11a Rab11b Rack1 Rbpms2 RGD1561181 RGD1565889 Rheb Rin2 Rmnd5a Rnasek Rnf10 Rnf5 Rpl10 Rpl10a Rpl12 Rpl23 Rpl29 Rpl39 Rps10
Rps15 Rpsa RT1-Da Sdcbp Selenop Sephs1 Serp1 Sgta Slc19a1 Slc22a2 Slc25a10 Slc25a3 Slc25a36 Slc27a2 Slc37a4 Slc38a2 Slc4a4 Slc6a18 Slc6a8 Slc7a12 Slc7a7 Slc7a9 Smpd1 Snw1 Snx3
Sod1 Sostdc1 Sparc Spp2 Srsf11 Stard7 Stat3 Stmn1 Stmp1 Sub1 Sult1c2a Sumo3 Swi5 Sypl1 Tagln2 Tatdn2 Tceal9 Tcp1 Tgm2 Thnsl2 Tmbim6 Tmed4 Tmem256 Tmem51 Tmpo
Tnfsf12 Tns1 Tpm4 Tpt1 Tram1 Trappc2l Trim28 Tsc22d1 Tuba1b Txnip Uap1l1 Ube2b Ubqln1 Ubr7 Uhrf2 Umod Usp5 Wbp1l Wbp2 Wdfy1 Wdr13 Wdr83os Xpo7 Ybx1 Zfp354a
Zfp36 Zfp36l1 Zfx
